Organism: Mus musculus
Source: Enrichr library RNAseq Automatic GEO Signatures Mouse
Set type: genes differentially expressed between conditions of a GEO RNA-seq study

Up-regulated or higher (250):
0610030E20Rik, 1700123O20Rik, 4930523C07Rik, Abcd2, Acp3, Actn1, Adss1, Afap1, Agps, Agrn, Alas1, Ankrd63, Anxa1, Arid3a, Arl11, Arsb, Asap1, Ass1, Atad3a, Atg101, Atg12, Atg7, Atp6v0c, B4galt4, Bcas1,
Bpifc, C3, Ccdc125, Ccdc34, Ccl6, Ccl9, Cd14, Cd177, Cd24a, Cd63, Cdc25a, Cdc34, Cdk5r1, Cep128, Cep164, Ces1d, Chi3l1, Chpf, Chst15, Cinp, Cited2, Cldn15, Clec12a, Cluh, Col4a2,
Csf2ra, Csf3r, Cst7, Cstb, Cth, Ctse, Ctsg, Cyp39a1, Cytip, Daglb, Dctn1, Deptor, Dgat2, Dio2, Dmkn, Dstn, Dtx4, Eeig2, Lbp, Elane, Elovl5, Ermp1, Etfb, Ethe1, F10,
F13a1, Fancd2, Fcgr2b, Fgl2, Flt1, Frmd4a, Gfi1, Ggta1, GM20671, Gm6563, Gpr160, Grb14, Gstm1, Gsr, Gvin4, H2ax, Haspin, Hmgcl, Hp, Hsd11b1, Hsd17b11, Htra2, Hycc2, Idh2, Ifit2,
Ifitm1, Ifitm3, Igsf6, Ikbke, Impdh1, Jdp2, Kctd12, Khk, Kit, Klf13, Klf3, Klf9, Lair1, Lcn2, Limd2, Lipg, Lrg1, Lrpprc, Lsm2, Lta4h, Ltb4r1, Ly6a2, M6pr, Mars2, Mcf2l,
Megf9, Mfn2, Mfsd12, Mgam, Mgl2, Mgst2, Mib2, Mlx, Mogat2, Mpeg1, Mpo, Mreg, Mrpl19, Ms4a3, Msrb1, Mtus1, Mybl2, Myl10, N4bp1, Naa25, Nav2, Ndrg2, Nebl, Neu1, Ngp,
Nkg7, Nod1, Myc, Nrg4, Nrp2, Olfml2b, Olr1, Pck2, Pcyox1, Pde2a, Pdxk, Peli2, Per3, Pgd, Pglyrp1, Phka2, Pim1, Plac8, Plod3, Plppr3, Pnp, Poc1a, Pold1, Ppp1r15b, Ppp1r21,
Pram1, Prdx5, Prdx6, Prkcb, Prom1, Prss57, Prtn3, Ptgs1, Ptma, Ptpn1, Ptpru, Pxylp1, Rab7b, Ramp1, Rflnb, Rgcc, Rhou, Rassf4, Rin3, Rnase10, Rnd1, Rnd3, Rps6ka2, Rrm2, Rrp1b,
Ruvbl2, S100a8, Scnn1a, Sec14l1, Siglecf, Gda, Slc28a2, Slc35c1, Slc39a8, Slc40a1, Slc8b1, Soat1, Spn, Spon2, St3gal1, St6galnac4, Sun2, Svip, Syne1, Tbc1d8, Tcirg1, Tex2, Tfec, Tgm2, Thbs1,
Them6, Themis2, Tiam1, Tk1, Tkt, Tlr4, Tma16, Tmed3, Tmem119, Tmem154, Tmem248, Tmx4, Tnfaip6, Tnfrsf1a, Tnfrsf1b, Tnfrsf26, Trem3, Trf, Trim25, Tspoap1, Ttc39c, Tuba4a, Unc93b1, Vat1, Wdfy1

Down-regulated or lower (250):
Abcb4, Acsl1, Adam17, Adam8, Adgre1, Adgrg1, Aff3, Aftph, AI314180, Akr1c12, Akr1c13, Alg6, Als2, Angpt1, Ankib1, Anxa2, Apobr, Atp11b, Atp2b4, Baz2b, Bcl2, Bcl2l1, Bmp2k, Bnip3, C2cd4a,
Cd200r1, Cd244a, Cd33, Cd34, Cd48, Cd53, Cd84, Cdc42bpa, Cdk13, Cdk17, Cdk6, Cdkn2c, Cep170, Cgnl1, Chd9, Chsy1, Ckap4, Clec2i, Clec4e, Cobll1, Cpa3, Crim1, Csf2rb, Csf2rb2, Csnk1g3,
Ctla2a, Dapp1, Dcun1d1, Ddx4, Degs1, Dnajc10, Dock2, Dzip3, Edem1, Ednra, Egln3, Egr1, Elf1, Emb, Emilin2, Epha7, Erbin, Erg, Ero1a, Esyt1, Eya1, F2r, F2rl2, Faf1, Fam162a,
Fbxo9, Fcer1g, Fcho2, Fchsd1, Fgd3, Flnb, Flt3, Fosl2, Foxp1, Frzb, Fut8, Fxyd4, Galnt1, Galnt6, Gata2, Gcnt4, Glb1, Glipr1, Gng10, Gnptab, Gpam, Gramd1b, Gsn, H2-T23, Hbb-bt,
Hdc, Heg1, Hmcn1, Hnf4a, Homer1, Hoxa10, Hoxa11, Hoxa9, Ift80, Igf2r, Ikzf1, Ikzf2, Il18rap, Ipmk, Iqcg, Iqgap2, Itfg1, Itga2b, Itga6, Itgb2, Itgb7, Itm2c, Jmjd1c, Jmy, Kat2b,
Klhl5, Kynu, Lgals1, Lgals3, Lgals9, Lilrb4a, Lilrb4b, Lmo2, Lpxn, Lypd6, Man1a, Marveld2, Mbnl1, Mcpt8, Meis1, Milr1, Msi2, Muc13, Neto2, Ngly1, Niban1, Nipbl, Nrgn, Nsf, P4ha1,
Pan3, Parp4, Parp8, Pbx3, Pcdh7, Pcnx1, Pde11a, Pdlim5, Pgm2l1, Pi4k2b, Pik3cg, Plcb1, Pld4, Plek, Plekha5, Plod2, Plp2, Plscr1, Plxnc1, Ppt1, Prkar2b, Prr13, Rara, Rasa4, Reep3,
Reps1, Rev3l, Rftn1, Rgs18, Rhoj, Rsbn1l, Runx2, Samd9l, Selenbp1, Sell, Serinc1, Serpina3g, Serpine1, Sgcg, Spp1, Sh3glb1, Shoc2, Sinhcaf, Six1, Skap2, Skida1, Slc22a3, Slc23a2, Slc2a1, Slc2a3,
Slc35d1, Slc45a3, Slc7a8, Slfn2, Slpi, Smim3, Sncaip, Snx2, Snx24, Sort1, Sp100, Spred1, Ssbp2, Stam, Stc1, Sting1, Tax1bp1, Tcf12, Tcf4, Tent5a, Tespa1, Tmem156, Tmx1, Tnfrsf9, Tnpo1,
Top2b, Tox, Lcp1, Tpi1, Tpm4, Trim59, Trmt11, Trpm2, Trpv2, Tsc22d2, Ttll4, Txndc5, Ugdh, Ugt1a7c, Usp47, Vmp1, Vps13c, Wnk1, Xpc, Zbp1, Zc3h12c, Zdhhc17, Zfp667, Zfp800, Zfp91

Gene set: Scramle Shrna Dmso Sgc0946 GSE81149 2
Study: GSE81149
